CPC016 NPC 24H-dihydrosamidin-10.0
Homo sapiens, Enrichr library LINCS L1000 Chem Pert

Set type: genes differentially expressed after treatment with a drug or compound
Resource: https://clue.io/

Up-regulated or higher (48):
- AAGAB (alpha and gamma adaptin binding protein)
- PRY (PTPN13 like Y-linked)
- LPAR2 (lysophosphatidic acid receptor 2)
- PAGR1 (PAXIP1 associated glutamate rich protein 1)
- PPP1R14B (protein phosphatase 1 regulatory inhibitor subunit 14B)
- EP300 (EP300 lysine acetyltransferase)
- PRPF4 (pre-mRNA splicing tri-snRNP complex factor PRPF4)
- LIPA (lipase A, lysosomal acid type)
- CTBP2 (C-terminal binding protein 2)
- CNDP2 (carnosine dipeptidase 2)
- ARHGDIA (Rho GDP dissociation inhibitor alpha)
- ATN1 (atrophin 1)
- JMJD7 (jumonji domain containing 7)
- ARHGAP19 (Rho GTPase activating protein 19)
- PRPF18 (pre-mRNA processing factor 18)
- TJAP1 (tight junction associated protein 1)
- CTNNAL1 (catenin alpha like 1)
- ELAVL1 (ELAV like RNA binding protein 1)
- BCKDHB (branched chain keto acid dehydrogenase E1 subunit beta)
- ANKRD12 (ankyrin repeat domain 12)
- INTS9 (integrator complex subunit 9)
- KAT7 (lysine acetyltransferase 7)
- H2BC8 (H2B clustered histone 8)
- DPF2 (double PHD fingers 2)
- GPR137 (G protein-coupled receptor 137)
- ATP6V1E1 (ATPase H+ transporting V1 subunit E1)
- CCKBR (cholecystokinin B receptor)
- APEH (acylaminoacyl-peptide hydrolase)
- DBT (dihydrolipoamide branched chain transacylase E2)
- APOOL (apolipoprotein O like)
- NFKBIB (NFKB inhibitor beta)
- MVB12B (multivesicular body subunit 12B)
- HUS1 (HUS1 checkpoint clamp component)
- TAPBPL (TAP binding protein like)
- ZNF10 (zinc finger protein 10)
- KLF3-AS1 (KLF3 antisense RNA 1)
- IL17RC (interleukin 17 receptor C)
- IL16 (interleukin 16)
- AHCYL2 (adenosylhomocysteinase like 2)
- ITGBL1 (integrin subunit beta like 1)
- KHDRBS3 (KH RNA binding domain containing, signal transduction associated 3)
- NR2E3 (nuclear receptor subfamily 2 group E member 3)
- CYP1A2 (cytochrome P450 family 1 subfamily A member 2)
- HIF1A (hypoxia inducible factor 1 subunit alpha)
- CRB1 (crumbs cell polarity complex component 1)
- XK (X-linked Kx blood group antigen, Kell and VPS13A binding protein)
- CDK8 (cyclin dependent kinase 8)
- L1CAM (L1 cell adhesion molecule)

Down-regulated or lower (27):
- MRPS16 (mitochondrial ribosomal protein S16)
- CD24 (CD24 molecule)
- CLDN7 (claudin 7)
- BCR (BCR activator of RhoGEF and GTPase)
- ZYX (zyxin)
- LSM14A (LSM14A mRNA processing body assembly factor)
- GGA2 (golgi associated, gamma adaptin ear containing, ARF binding protein 2)
- ARHGAP26 (Rho GTPase activating protein 26)
- ACYP2 (acylphosphatase 2)
- ZSCAN12 (zinc finger and SCAN domain containing 12)
- ABCF3 (ATP binding cassette subfamily F member 3)
- DCUN1D4 (defective in cullin neddylation 1 domain containing 4)
- ADCY2 (adenylate cyclase 2)
- ZNHIT2 (zinc finger HIT-type containing 2)
- ZNF79 (zinc finger protein 79)
- FGA (fibrinogen alpha chain)
- ZNF783 (zinc finger protein 783)
- NRIP1 (nuclear receptor interacting protein 1)
- ZNHIT6 (zinc finger HIT-type containing 6)
- BBIP1 (BBSome interacting protein 1)
- CEP83 (centrosomal protein 83)
- LMF2 (lipase maturation factor 2)
- DOCK6 (dedicator of cytokinesis 6)
- ETHE1 (ETHE1 persulfide dioxygenase)
- IDH2 (isocitrate dehydrogenase (NADP(+)) 2)
- HFE (homeostatic iron regulator)
- ARHGAP25 (Rho GTPase activating protein 25)
